CPC015 ASC 24H-indole-3-carbinol-10.0
Homo sapiens, Enrichr library LINCS L1000 Chem Pert

Set type: genes differentially expressed after treatment with a drug or compound
Resource: https://clue.io/

Up-regulated or higher (34):
- AP2S1 (adaptor related protein complex 2 subunit sigma 1)
- ATP6V0A1 (ATPase H+ transporting V0 subunit a1)
- BICD2 (BICD cargo adaptor 2)
- BIN3-IT1 (BIN3 intronic transcript 1)
- CACNA1G (calcium voltage-gated channel subunit alpha1 G)
- CAD (carbamoyl-phosphate synthetase 2, aspartate transcarbamylase, and dihydroorotase)
- COPS7B (COP9 signalosome subunit 7B)
- CTSE (cathepsin E)
- CXCR4 (C-X-C motif chemokine receptor 4)
- DDB1 (damage specific DNA binding protein 1)
- DPF2 (double PHD fingers 2)
- FAM234B (family with sequence similarity 234 member B)
- HNRNPH2 (heterogeneous nuclear ribonucleoprotein H2)
- IPO7 (importin 7)
- ITGA4 (integrin subunit alpha 4)
- KBTBD2 (kelch repeat and BTB domain containing 2)
- KDM4A (lysine demethylase 4A)
- KRT5 (keratin 5)
- MAPK13 (mitogen-activated protein kinase 13)
- MVB12B (multivesicular body subunit 12B)
- NPEPL1 (aminopeptidase like 1)
- NRXN2 (neurexin 2)
- PPP1R14B (protein phosphatase 1 regulatory inhibitor subunit 14B)
- PRKX (protein kinase cAMP-dependent X-linked catalytic subunit)
- PRNP (prion protein (Kanno blood group))
- REEP4 (receptor accessory protein 4)
- RPA1 (replication protein A1)
- SEC23A (SEC23 homolog A, COPII component)
- TBC1D1 (TBC1 domain family member 1)
- TFCP2 (transcription factor CP2)
- ULK2 (unc-51 like autophagy activating kinase 2)
- ZNF821 (zinc finger protein 821)
- ZSCAN5A (zinc finger and SCAN domain containing 5A)
- ZSWIM1 (zinc finger SWIM-type containing 1)

Down-regulated or lower (33):
ADRB3, FOXO3, ZSCAN16, COLGALT2, ITGAE, ACTB, DPYD, ADAR, GJA4, FXR1, ALX3, AMT, ABCA2, APC2, NR4A3, PRKACA, ARHGAP25, GINS2, MPC2, ZSCAN12, ZYX, MRPS16, ZZEF1, NTRK2, CLNS1A,
CEACAM5, AMZ2, AKAP8L, DYNC2LI1, ADAMTS13, C19orf53, CXCL9, GHR
